Organism: Homo sapiens
Source: Enrichr library RummaGEO DrugPerturbations 2025
Set type: genes differentially expressed after treatment with a drug or compound
Resource: https://rummageo.com/

Up-regulated or higher (80):
AAK1 ABCB6 ABHD4 ADGRF4 AKR1C1 AKR1C2 APOL2 C1QTNF4 C3AR1 COX7A1 CREM CTSL CYB5R1 DDX20 DUSP3 ECM1 FAM13B FAM219A FBN2 FBXO30 FOSL2 FRG2B FTH1 FTL GABRQ
GBP2 GCLC HBD HBE1 HBG2 IDS IL1A KLHL4 LY6G6F MAPK8IP2 MCM5 METAP1 MRPL52 MRPS11 NES NQO1 NR0B1 NRIP3 NUMBL OSGIN1 PHLDA1 PIAS1 PLEKHO1 PLPP3 PRELID3A
PSG4 PTPRN RAPGEF2 RFX3 RNASEL RXFP4 S100A10 SELENOM SERPINE1 SIRT4 SLC4A1 SLCO2B1 SLFN14 SPAM1 SPATA12 SPI1 SQSTM1 SYNJ2 TEX19 TM4SF19 TNNI3 TTC39A TUBA4A TXNRD1 UPP1
VWA5A VWA7 ZC3HAV1 ZCCHC2 ZKSCAN1

Down-regulated or lower (1295):
YPEL2, RDH10, DLC1, PHF7, SMARCC1, ASRGL1, ADAM19, TK2, MYO19, SH2D3A, NCOR2, ADGRB3, SYT10, KLHL32, MLC1, ROGDI, PRR22, PCDHGB2, NKIRAS2, TMPRSS4, MLXIPL, ZNF609, C11orf24, SREBF1, TBC1D5,
NUCKS1, CEP192, NUDT3, FXN, CLCNKB, ZNF493, CHD7, TRANK1, CHCHD7, CCDC197, IGF1R, CYTH3, STMN3, SLC25A39, PKP4, NME7, ZBTB44, WDR41, NONO, FYCO1, GALC, PDE3B, TKFC, RBP5, HMX3,
ISYNA1, STX2, TONSL, CTPS1, C17orf113, ELP6, BRME1, LTBP4, TAB3, PCYT2, SLC22A23, ZNF367, FAM168A, STK32B, TSPAN33, MYCL, TMEM268, IL5RA, MYO9A, PHF2, SOX12, NAV2, USP37, CYP4V2, SUSD6,
VPS36, XPOT, BEGAIN, GRK3, ATF5, PIWIL3, ANKRD24, CDC7, THOP1, ZMYND19, H2AC6, HSDL2, TCP11L1, DGKZ, C16orf95, LPCAT3, SRD5A1, ARHGEF12, ZNF618, LARS1, CLSTN3, RMND5A, RERG, ODF2, MARCHF6,
TEDC2, ZFPM2, PI4K2B, PLCXD1, COPG2, DEUP1, TTLL12, MTERF2, RCC2, CYTL1, HECW2, QTMAN, REEP4, XPO5, ACBD6, GSE1, PLEKHG4, LSM8, EXOSC8, KCNT2, DNA2, CCDC68, FAM86B2, NOX5, HMBS,
SGPL1, XCL1, CRISP3, RIDA, WWC3, MEX3B, SOAT2, ARMC12, CEP128, ZHX3, ANAPC4, ASIC1, BRWD3, CFAP73, PCLAF, AQP10, CPSF1, STAT3, DHODH, EXOG, CKMT1B, TOP1MT, SLC16A8, PWP2, HLA-A,
ENG, DFFB, SH2B3, HES6, DELE1, FBXW11, SKA1, RAD9B, HNRNPA2B1, GAB2, TEDC1, COG5, ZNF681, BLTP3A, IDNK, PLEKHH3, SSBP4, FAM184A, NR6A1, TMEM185A, TOP2B, PTPRB, B4GALT6, CASK, HOOK2,
CABIN1, ASPHD2, MSI2, SETD3, POTEC, POLL, PCYOX1L, COLGALT1, MEF2C, TRIB3, STEAP3, FBXO25, HS3ST3B1, UPF3A, LMBR1, ARHGAP33, MS4A4A, CEP41, MAGI3, DEPDC1B, MAP3K21, TLR2, NT5C3A, SLC38A10, DENND1A,
PTPN22, TLCD5, ESYT1, PPP2R5C, FKBP5, ADSS2, TMEM129, DMGDH, THADA, CBX5, CEP70, TMC6, TELO2, CD46, EPPK1, PCDHGB3, RALGPS1, RTKN2, PDE8A, SLC18B1, MBOAT2, KLF7, PITPNC1, RPS6KA5, EPB41L2,
PIGV, SEMA6B, KCNQ5, HIC1, GLCE, FER, RNASEH1, BCL7A, HMG20B, NBAS, SLC68A1, TNFRSF10B, STIM1, GOLT1A, CTNND1, BRD10, RNF44, GTF2IRD1, SLC38A1, ZNF75D, POLD1, ACSBG2, HPS4, HSPD1, AGRN,
UROS, TMEM63B, IL20RB, STRN, COL4A5, ZC3H8, C1GALT1, C3orf80, PRKD2, ERCC2, CCDC144A, FAM149B1, CCDC88C, NEMP2, CTBP1, CD2, THG1L, TBCD, H2BC12, ZNF33B, HDGFL2, PTPN4, LYSMD4, RNF170, SPECC1,
SLC25A12, IGF2BP3, DHRS2, DRC4, RBMX, RAB43, GRB10, ZFYVE21, DOCK8, FAM43A, KCNQ4, EPSTI1, NLRP4, CPAP, LARP1, PLCD1, CCDC169, DHRS11, FADS2, PACS2, MTHFD2L, PHKA2, LYST, PAPLN, TDRD9,
NLRP6, CENPF, CEP135, ZMYND8, PFKFB2, TIGD2, SLC25A42, STK24, KIF2A, BUB1B, TBL1X, AGO1, HIRA, SATL1, TSLP, MAZ, MMS22L, TXNRD2, SCRIB, ZNF438, ABCA3, RALGAPA1, NFIB, TCEA1, CISH,
WDHD1, AP2B1, FBXO31, RAB3IP, HNRNPUL2, LRP6, HELLS, SERPINC1, TMTC4, RELN, SCX, ATG2B, HACL2, DVL1, PPP1R9B, ARHGAP11A, THRB, SSRP1, STARD4, CMTM4, KIT, ZNF554, RAVER2, VPS8, CEP83,
KDM4C, SLC25A34, CLASP1, KIF2C, ANKS6, TPX2, STK11, PLA2G12A, AKNA, TEKTIP1, CCNO, ZNF780A, RNF187, NUDT15, CEP164, TLCD2, MID1IP1, FOXP1, GCAT, STK10, RUNX2, MLXIP, CCNI, E2F8, NT5C,
GOLGA6L9, CCNB3, CROT, TCHP, CUX1, WDR35, SLC12A7, NCSTN, E2F3, RABL6, IARS1, HOMEZ, HMGB2, TGOLN2, PEG10, NBPF1, MARCHF8, TMED4, RSKR, LARGE2, RGS3, VWDE, SFMBT2, SERINC2, EMC10,
MYO3B, ITPK1, RBMS2, SLC41A3, MYO16, CFAP97D2, RAD54L, NCAPD2, SH3KBP1, PIF1, NUDT14, AKAP1, TFDP1, CFI, RASSF4, ARHGAP39, CPEB3, DIS3L2, OPHN1, COL15A1, TC2N, PCSK9, AGO2, TRIM45, DCUN1D4,
MAP1B, SLC39A4, RPIA, DGAT1, TAS2R38, ITPR2, PDF, GALNT10, ATXN2L, ZNF708, DAZAP1, CCDC85C, SPATC1L, CDK6, CLDN7, IQSEC2, SUN1, ELOVL6, GP1BB, ANKRD9, PIK3R2, SFXN2, COLGALT2, PGAP2, MEGF8,
LHPP, GAR1, PPM1L, ICA1, ANO8, TMED8, VEGFA, EML5, BRD7, RDM1, PLSCR4, RBFA, E2F7, RBM41, SASS6, MAP3K13, LONP1, MOB3B, AP3M2, PIKFYVE, ZNF598, CDK2, GMDS, COX6C, RAPGEF5,
MEST, SREBF2, ONECUT2, DBN1, SEPSECS, GALNTL6, DNAH7, PEDS1, FGF13, UGGT1, P2RX7, PON2, MVK, ZNF76, NOTUM, RUMY1, ETS1, DIPK1B, UBXN10, CHST12, CDC42BPG, PPP1R14C, ATP8A1, CENPW, ZNF599,
RPTOR, POLE, LYRM9, PDE11A, DEPDC5, CBX7, SH3YL1, C1orf226, MAGEB10, TADA2A, HNRNPA1, TMEM108, RUMY2, KMT5A, FAM120A, ATP1B2, ZNF738, ANK1, EMILIN1, ARHGEF10, HMGN5, FKTN, BRF1, TFR2, ARMC8,
ACTN1, PRPF40B, TBC1D14, CLTCL1, HNRNPD, TIMELESS, TMEM231, MUS81, HIBCH, AP2A1, TSEN2, LMNB2, SLC35E2B, SPACA9, PRKDC, DTWD2, EOLA1, PCNX4, TBC1D31, SYNGAP1, JRK, KSR1, TCFL5, CD3E, BIVM,
HDAC6, CDCA8, NAAA, SDCCAG8, ARHGEF2, ACVR1C, MAST4, ELOVL2, SPTB, GALNT15, ADGRV1, TLCD4, ATP2C1, PIK3C2B, DLX1, SOX5, MAP3K4, COQ7, DYRK4, ZNF275, QSOX2, TNFSF4, CZIB, EHBP1L1, BLTP1,
AURKB, SCAP, DCAF7, SLC16A9, CEP131, PTK2B, XYLT1, LDHD, OR52A5, RPGR, OR2AT4, RAB40C, SP5, MYO15B, MCCC2, PRSS16, ANAPC1, RFC5, CNRIP1, GLB1L2, EPX, GCSH, NADK2, CCDC74B, SOCS2,
FAM86B1, SDSL, TOP2A, R3HDM1, CTDSP2, CFAP161, IRAK1BP1, MOV10L1, HYOU1, PDHA1, AKT1, C5orf34, PEAK1, VPS26B, KAT2B, TTLL10, SLC2A8, MINK1, SLC16A1, NASP, CENPE, THAP6, CAND2, ACACA, CAMKK2,
LDAH, PREX2, IL40, PLSCR1, ZFYVE28, ARFRP1, GCDH, FAM89A, KDM4A, FUS, NUP62CL, WWOX, ASCC3, KIF18B, LCNL1, TGFB3, FYN, LRIG2, LTB4R, PAQR8, DCAF17, BMP2K, GGCT, PSTPIP2, AMH,
RASGRP1, EIF4EBP2, KLF3, ZNF664, CDC42BPA, MYH15, D2HGDH, TF, CCDC71L, MVD, WDR19, AGPAT3, TTC13, N4BP3, RBCK1, DOP1A, KLHDC4, ACVR2B, KRT2, FBXW7, TMEM267, NCAPG2, IMMP2L, LEF1, TENM1,
H2AC11, DHH, KCNC3, PKP2, HMGB3, PTGES2, TESMIN, ATP11C, NUDT6, LMNB1, ADCY8, IDH1, NALF1, EFHD1, RUMY4, ZFHX3, GPR19, H2BC21, MC1R, NKD2, GRK2, ZNF595, TTC39B, DOCK9, CFAP418,
COCH, SEMA3F, TGM2, CPNE8, AKAP3, BMPR1A, MACROD1, FBXO4, PDE4DIP, ESPL1, DSC3, KIAA1614, PTGFRN, ZNF30, ADAMTSL4, ERBIN, MND1, NHLRC3, R3HDM2, LMO2, GLCCI1, FGFR3, ZNF107, HGSNAT, THEMIS2,
ASPNAT, NCAPD3, ZNF32, ENOSF1, PROM1, MTG1, ACAD9, PCOLCE, MED16, ZNF696, DIP2A, USP32, LAMP3, ZNF678, ZNF195, KIF20A, NR2F2, ST6GALNAC1, MLLT6, ADGRA2, PTPN11, RCOR1, ARL6IP6, WRAP73, H3C7,
RFC4, LCA5L, CDPF1, ST3GAL5, SEPTIN8, CS, MAP3K5, CNNM2, WWC2, KREMEN2, MTHFD1L, PDIK1L, RAB11FIP4, CDIN1, NAB1, C21orf58, SMIM19, ABI2, LRCH2, BRCA1, ING5, POU4F2, CLN6, ZNRF1, SIPA1L1,
RABGGTA, MPRIP, KCTD15, HHEX, PRKX, SLC2A4RG, HTR2C, LHX4, AIG1, ABCA7, MYO1D, TNR, SNRNP200, TMEM161A, DKC1, SLC25A23, ZNF891, EVI5L, FGG, KIAA1958, CTDSP1, SCD, CALCA, PIP5K1B, EVL,
AARS1, PABPC1L, MPP3, CKMT1A, DLX4, GDF11, UNC13D, CNOT6L, HSPA9, COL18A1, ITPKA, GPR68, MYH10, GAD1, SCN4A, DET1, CR1L, ZNF677, MTHFR, JAK2, ARHGAP28, TENM3, SMARCA4, GOLIM4, TAC4,
MORN1, KLHL42, STK25, PIK3CB, USP48, SKI, TMEM218, AKT2, PITX1, PAQR4, IZUMO1, ZNF33A, SESTD1, SPAG5, RBFOX2, EDNRB, PMEPA1, NSMAF, TMOD1, NPHS1, KIF15, DYNC2H1, ACACB, IKZF2, DCAF16,
DCBLD1, WDR88, PKHD1, PFAS, SMARCA2, DICER1, KLF13, STARD9, SLC39A14, PLPPR3, UNC13B, MPHOSPH9, RMND5B, TPR, MYO18A, CYP1A1, GFPT1, SEL1L, STK33, SAPCD1, ST8SIA6, PGAP3, APH1B, PHF19, PCBP2,
DEPDC4, TRIM14, TRAPPC12, SHMT1, SCAPER, OBSCN, PTPDC1, FLACC1, SESN2, MED13L, CLCN5, DNAAF9, GTPBP2, PSMG4, PCGF2, CYP2R1, IPO8, APAF1, PAFAH2, FAM234B, ADCY4, SLTM, GTPBP3, GRIN3B, ITGA4,
IMPG2, MBTD1, CDC45, DMD, MKI67, INCENP, BCL11B, SPRN, RESF1, CCNF, SLC75A1, COL6A5, ITPR3, DYNC2I2, NUP210, TRAK2, ALG13, TRAPPC9, CEP120, POTEE, PTPN18, KCTD16, MYB, NDUFV1, SAMD1,
HGH1, SLC16A6, ROBO2, MINDY4, PHETA1, NSD2, ANTKMT, NFE2L1, RFXAP, MOCOS, GALNT2, BBC3, TBX15, SPATA31C2, TRAF3, PRKAR2B, TMPRSS9, GDA, ANP32B, LAMB1, HOXB9, PABPC1, ZNF396, CYFIP2, PIEZO1,
HNRNPA3, RAB24, F8, PREPL, C4orf46, NIN, NFATC2, PABPC4, TNPO3, NDUFA10, ELAPOR2, TBC1D12, SPRED2, RIPOR3, LRBA, TNRC18, NUDT16, MEGF6, SGCG, DIRAS3, ERBB2, PPIP5K1, PDZD8, SOS1, ICAM5,
C10orf95, DLG1, ZNF711, GRAMD4, NEK3, TAF15, CNTNAP3B, RYR1, POLA1, OGT, RANBP1, SLC39A11, TICRR, ATP2B1, HLCS, PRR11, LMO7, VPS54, SLC25A3, SETMAR, NEK9, FAM53B, IGF2BP2, MICAL2, NSMCE4A,
MTHFD1, PNPO, LILRA2, FAM227B, TRIM66, ZFPM1, HNRNPU, STAT5A, RBM17, NT5M, ATP11A, ELOVL5, ZDHHC3, PLEKHA5, DOCK4, ZC3H7B, FGFR4, P2RX1, LTB4R2, QPCTL, ARHGAP22, SENP7, ACSS2, DDHD2, IPO4,
ABCB10, SCMH1, SEMA4C, MAN2A1, TPCN2, INAFM1, ACLY, HADH, ACSF3, KIF14, DNMT1, ACADSB, VPS13D, DHCR7, TRIM44, GPCPD1, TLN2, TMEM120B, ZFP90, TUBE1, LANCL3, NUDT7, SLC24A1, TRIB2, ANKFY1,
CPLANE2, LRFN4, RADIL, H2BC26, RMDN3, KCNH2, FXYD7, TPBG, LOC102724560, AIF1L, SKIC3, MARCKS, MBD6, PALS2, CHST2, VANGL2, SLC7A1, ABO, MCM3, ERN1, SLX4, SLC27A6, LAS1L, ADAMTS3, MTR,
ZFAND1, MECP2, ZNF138, IVNS1ABP, KLHL36, CDHR2, MMP15, RNF144A, CARD9, MATK, DPYSL2, SORD, H1-10, CEP250, PSRC1, PAX6, SLC2A13, PTH2R, ELAC1, LZTFL1, SCAI, PRELID2, FTCDNL1, CNOT1, CHURC1-FNTB,
GLUL, H2BC11, SPAG6, ANKRD27, CAMKMT, WASF1, CNTRL, RAG1, BAZ2B, SRPK3, GPR63, C6orf136, ITGB7, NFIA, ROCK1, PODXL2, RIMS3, SPPL2B, CLCA1, ZNF695, MNX1, SUPT3H, MTA1, RAD51D, GSK3B,
ATPSCKMT, LRRC7, FOXP3, TRIOBP, RPS6KA3, SMC1A, PYCR2, KLF15, CR1, POU4F1, CBX3, SLIT2, VHL, CRTAM, SCAND3, SMARCC2, PCDHGA5, PBRM1, GRAMD1A, E2F5, LRPPRC, PRR16, CCDC18, NMNAT3, PARP15,
ENTPD5, TMEM117, GPHN, HOXB8, SEPTIN5, TAF1, NUDT4, UBTF, ZNF132, FZD1, MYO6, BCL2L2, MRPS25, CRYBG2, BTF3L4, MFSD2B, DYRK3, VWA8, CDCA7, ACSM1, TUBB8, SLC37A4, LTBP1, CFLAR, EFHC2,
ZNF740, ENC1, EEF1E1, STAT5B, PTK2, CSNK1G2, ABHD2, DNMT3B, FANCI, CNN2, MLLT10, USP6NL, BCKDHB, SEC14L3, MYLK3, MAP4K4, NLK, RHEBL1, AGAP1, ANP32A, SLC30A10, STK39, ZIC2, YBX3, RAP2C,
ZNF641, VPS13A, NAIP, GALM, UNC5B, GAA, NFYB, XPO1, P3H4, ZNF648, ALDH6A1, SIN3A, NIBAN1, YPEL1, STX17, FBXL15, C20orf204, ERICH2, AMOTL1, ARHGEF39, RWDD3, SEC63, OSBPL6, CHST3, RALGAPA2,
DCBLD2, KLHDC7B, FZD4, ANKRD11, ABCA2, CBY1, AMMECR1, RWDD2B, TCEA2, UGGT2, ZNF496, HECA, KIF4A, DUSP9, ETV6, BMX, CEP63, PVR, PLAG1, KIF23, CENPA, PLD2, HAND2, SPTBN2, NEO1,
PDE7A, USP28, NTMT2, SCLY, IL23A, SLC25A35, NDUFB2, ALG6, SPIDR, KNTC1, BLM, KDELR2, POTEF, ZFYVE9, RPUSD4, ASB1, NCR3LG1, SOX21, KPNB1, ADGRL1, DLK1, PPAN-P2RY11, SCARF1, KLHL29, PRKCH,
PAICS, LPL, C6orf89, GDAP1L1, RCAN1, ZFP69B, NEBL, ATP5F1D, ARL15, ERC1, IKBKB, RAB11FIP3, QTGAL, KATNB1, CEBPG, GTPBP6, MNS1, ATF6, LONRF2, KCNK1

Set: GSE131649 6 V 5 HEMIN HUMAN
Study: GSE131649
